Organism: Homo sapiens
Source: Harmonizome dataset NIBR DRUG-seq U2OS MoA Box Gene Expression Profiles
Set type: drug perturbation
Association: gene-drug perturbation associations by differential expression of gene following drug perturbation
Measurement: gene expression by RNA-seq

Increased expression (10):
- TIMM8B (translocase of inner mitochondrial membrane 8 homolog B)
- NME1-NME2 (NME1-NME2 readthrough)
- MEA1 (male-enhanced antigen 1)
- RPL28 (ribosomal protein L28)
- EIF3H (eukaryotic translation initiation factor 3 subunit H)
- UBC (ubiquitin C)
- RPS11 (ribosomal protein S11)
- RPL31 (ribosomal protein L31)
- MRPL37 (mitochondrial ribosomal protein L37)
- SRP14 (signal recognition particle 14)

Decreased expression (1):
GAREM2

Gene set: AA-15-VA57_10uM
Dose=10uM, p-Tolueneboronic acid, Endothelial Lipase (EL) Inhibitors targeting LIPG (Novartis, 79799)
Link: https://pubchem.ncbi.nlm.nih.gov/compound/79799
